TMEM37
Homo sapiens, CM4AI KOLF21J CRISPRi Gene Perturbation Atlas, Harmonizome

Up-regulated genes (225):
AAGAB, ABHD2, ABL1, ACTL7A, ADAMTS5, ADGRG5, ADH4, AGAP2, AGXT2, AKR7L, ANKRD16, ANKRD40, ANKS4B, AP1B1, APOL1, AQP10, ARK2C, ARNT2, ASB12, ATF4, B3GNT8, BTC, C3AR1, C9orf57, CACNA1F,
CAGE1, CAMK2A, CAPSL, CATSPER2, CBY1, CCDC27, CCN6, CCR4, CD22, CD48, CEACAM20, CFAP107, CFAP97D2, CFB, CHCHD6, CHRM4, CIB4, CLEC3A, CLXN, CNST, COL7A1, COLEC10, COMP, CPN2, CRH,
CRYAA, CSE1L, CSNK2A3, CSTA, CXorf58, CYP3A4, DCTN1, DEFB136, DNAH8, DPYSL2, DQX1, DUSP5, EGR1, ELP3, ENPP3, ERICH6B, FAM167A, FAM204A, FAM209A, FAM90A24, FBXO4, FLI1, FLRT2, FLT4, FMO2,
FOSB, FOXC2, FOXP3, GABRA6, GCOM1, GCSAM, GDF7, GDPD4, GJC2, GLIPR1, GNA14, GOLGA5, GPR26, GPRASP3, GPSM2, GRIA2, GUCY1A1, HCFC1R1, HNF1A, HPX, HUS1, IDI2, IFNK, IGFL2, IL21R,
INHBB, INHBC, IPO4, ITGBL1, KCNAB2, KLF1, KMT2C, KRT72, LBX2, LIMK2, LOC124909439, LRTM3, MAB21L3, MAP1LC3C, MAP3K19, MATN1, MDGA1, MFAP5, MOCS1, MS4A6E, MTMR11, MTMR7, MUCL1, MUSK, MYD88,
MYEF2, MYOZ2, NFXL1, NHLRC2, NHLRC4, NIPAL4, NLRP9, NOX1, NRSN1, NSD1, NTN5, NUP98, OAS1, OPRK1, OR10G3, OR2AP1, OR2J3, OR51L1, OR9H1, OSCAR, OTC, OTOF, OTUD6A, OXER1, PCDH8,
PCDHGB1, PCLO, PCSK4, PDCL2, PLA2G4E, PLEKHA3, PNLIPRP2, PPDPFL, PRDM12, PRRC2B, PRRX1, PRSS37, PUM3, RBM6, RGPD3, RGS4, RGSL1, RHCG, RLBP1, RPL23, RTL5, RTL6, SDR9C7, SH3TC2, SKOR2,
SLAMF6, SLC10A6, SLC25A41, SLC28A2, SLC28A3, SLC35H1, SLC51B, SLC5A7, SLC6A15, SLC6A19, SLC6A20, SLC7A4, SLC9A3, SMIM35, SOSTDC1, SPACA6, SPDYA, SPIN3, SRPK3, SST, SYT5, TACR1, TAOK3, TBL1XR1, TBPL2,
TCP11X2, TECRL, TEKT1, TENM4, TEX35, TGM6, TLR7, TLX3, TMEM212, TMEM235, TNFSF13, TPH1, TSTD2, TWSG1, UBXN2B, UCN, UMODL1, VCX3A, VMA22, VSX2, WFDC8, ZIC4, ZNF467, ZNF683, ZNF705D
